Gene list: PEBP1
Species: Homo sapiens
Database: Harmonizome dataset CM4AI KOLF21J CRISPRi Gene Perturbation Atlas
Description: phosphatidylethanolamine binding protein 1.  (NCBI Entrez Gene Database, 5037)
Set type: gene perturbation
Association: gene-gene perturbation associations by differential expression of gene A following perturbation of gene B
Measurement: gene expression by RNA-seq

Increased expression (235):
SIX6, PEAR1, EPB42, ERMP1, CEP295NL, PALD1, CNN2, MUSK, NEU4, GABRA4, FBXO4, CNTNAP4, MBLAC1, SCO2, HMGCLL1, PLEKHG5, PDE6C, SLC5A8, WDR87, SCGN, GPR55, SLC26A1, TXNDC8, TNFRSF6B, POSTN,
GUCY2F, NMUR1, TDO2, STEAP1, BOLA2, FGF8, PRSS21, DUS1L, IRX3, OXER1, TMEM215, MYL3, PODNL1, PTGS1, GUCY2D, TMEM79, LCN15, CD68, TTLL2, GNRH2, PLEKHM1, CRYGA, B3GNT8, BHMT2, GPRC5D,
SPMAP1, H2AC13, PROP1, TAS2R60, AANAT, TBC1D3L, SLC2A9, SRPK3, CNTN3, WNT9B, ZAR1L, CATSPERZ, ITPRID1, CFAP107, CSNK2A2IP, SPMAP2L, SPMIP11, FAM240C, AGA-DT, CIMAP1B, H2BK1, C17orf113, C20orf204, STPG3, SHC4,
TAS1R1, DMP1, KLHL30, RLBP1, OR2A1, ISM2, SLC22A10, TAS2R5, NRN1, GPR4, NTRK1, CFAP99, CCDC13, AMBP, VCX3B, C6, MS4A13, CDKN2A, OR2L2, KCNT1, SLC9A3, IL4, PRRG4, WNT11, TPBGL,
DMRTA2, IBSP, ACSF3, TMEM132E, GFI1B, LHX2, IFI35, CSDC2, ACOX2, PCDHGB7, MBOAT4, MOS, C17orf107, DCAF12L2, P2RX7, KCNC2, TRIM7, GPR68, ZFPL1, CDH17, KISS1, PTPN22, NUPR1, PSKH2, TAF7L,
ITGB3, SH2D4B, AKNAD1, SLC47A2, LOC124909439, TF, SCNN1D, NOX3, DEFB107B, PABPC4L, SERPINB11, ZNF479, ZMYND10, KCNK17, FOXP3, CIB3, C10orf90, PLEKHN1, TMPRSS12, TMPRSS15, SLCO1C1, TTC36, EIF4E1B, TGM5, GREM1,
SPDYE2B, ANXA1, ARL13A, MB, SFTA2, MT1M, LRRC74B, TYR, ORM2, POU4F1, RNF222, ARHGAP40, KCNA6, ZBED6, SYTL3, AGR2, PRPF8, RLF, FXYD3, NPFFR1, CCDC38, HSPA1L, CRTC2, SLC47A1, LRRC8E,
NCAN, RPS11, ZNF548, MACROH2A2, SCD, ACADM, NDUFAF8, POLE4, RPL17, GREM2, ABAT, PSORS1C2, SLC41A3, TBCEL, APRT, SERPINB4, DGKG, P2RY13, ZFP92, CHL1, MYL6, RNASEH2A, SV2B, SLC39A13, SLC35B1,
PTTG1, OCA2, AOC2, POC1B-DUSP6, NPIPB4, PDLIM7, PANK2, STK11, MEX3B, GFY, AKAP8, VMA22, MEF2B, SEC61A1, ZFAND5, NFYB, NMRAL1, IRAK4, SCUBE3, CBLL1, JAZF1, PALB2, JPH4, AVL9, ENO1,
CDC20, ZNF568, CTNNBIP1, PHAF1, BACC1, CCNT2, RPL11, CARD8, GNG7, SHARPIN

Decreased expression (130):
- PEBP1 (phosphatidylethanolamine binding protein 1)
- SPATA2L (spermatogenesis associated 2 like)
- PYROXD1 (pyridine nucleotide-disulphide oxidoreductase domain 1)
- MVK (mevalonate kinase)
- TPP1 (tripeptidyl peptidase 1)
- PCDHA6 (protocadherin alpha 6)
- GNGT1 (G protein subunit gamma transducin 1)
- ARID5B (AT-rich interaction domain 5B)
- MAGEE1 (MAGE family member E1)
- CEP135 (centrosomal protein 135)
- CLDN23 (claudin 23)
- SLC25A35 (solute carrier family 25 member 35)
- OTOGL (otogelin like)
- ADAMTS9 (ADAM metallopeptidase with thrombospondin type 1 motif 9)
- PTGDS (prostaglandin D2 synthase)
- SLC24A4 (solute carrier family 24 member 4)
- CLUL1 (clusterin like 1)
- DNAH6 (dynein axonemal heavy chain 6)
- GALNS (galactosamine (N-acetyl)-6-sulfatase)
- TBC1D24 (TBC1 domain family member 24)
- TMX3 (thioredoxin related transmembrane protein 3)
- CPXM2 (carboxypeptidase X, M14 family member 2)
- ZFP37 (ZFP37 zinc finger protein)
- C2CD3 (C2 domain containing 3 centriole elongation regulator)
- UBAP2 (ubiquitin associated protein 2)
- NLGN4X (neuroligin 4 X-linked)
- RELB (RELB proto-oncogene, NF-kB subunit)
- ZRANB3 (zinc finger RANBP2-type containing 3)
- CRCP (CGRP receptor component)
- TIGD2 (tigger transposable element derived 2)
- TP73 (tumor protein p73)
- PCDHA5 (protocadherin alpha 5)
- MSX1 (msh homeobox 1)
- RASGRF1 (Ras protein specific guanine nucleotide releasing factor 1)
- ZNF582 (zinc finger protein 582)
- TNC (tenascin C)
- ASB14 (ankyrin repeat and SOCS box containing 14)
- GNAT2 (G protein subunit alpha transducin 2)
- PI15 (peptidase inhibitor 15)
- UBA7 (ubiquitin like modifier activating enzyme 7)
- MOGAT3 (monoacylglycerol O-acyltransferase 3)
- KCNE1 (potassium voltage-gated channel subfamily E regulatory subunit 1)
- CARD14 (caspase recruitment domain family member 14)
- C7orf25 (chromosome 7 open reading frame 25)
- PARP3 (poly(ADP-ribose) polymerase family member 3)
- LHX6 (LIM homeobox 6)
- SLC22A13 (solute carrier family 22 member 13)
- MMP3 (matrix metallopeptidase 3)
- PCDHGA1 (protocadherin gamma subfamily A, 1)
- ZCCHC18 (zinc finger CCHC-type containing 18)
- MLIP (muscular LMNA interacting protein)
- HLA-DOB (major histocompatibility complex, class II, DO beta)
- TERB1 (telomere repeat binding bouquet formation protein 1)
- LY6G6D (lymphocyte antigen 6 family member G6D)
- LDLRAD3 (low density lipoprotein receptor class A domain containing 3)
- DUSP13B (dual specificity phosphatase 13B)
- KIF1C-AS1 (KIF1C antisense RNA 1)
- TNS1-AS1 (TNS1 antisense RNA 1)
- GOLGA8K (golgin A8 family member K)
- ELFN2 (extracellular leucine rich repeat and fibronectin type III domain containing 2)
- NEGR1 (neuronal growth regulator 1)
- S1PR1 (sphingosine-1-phosphate receptor 1)
- MPZL2 (myelin protein zero like 2)
- ART4 (ADP-ribosyltransferase 4 (inactive) (Dombrock blood group))
- SLA (Src like adaptor)
- SPTBN5 (spectrin beta, non-erythrocytic 5)
- TMEM108 (transmembrane protein 108)
- RADX (RPA1 related single stranded DNA binding protein, X-linked)
- SPATA18 (spermatogenesis associated 18)
- RNF212B (ring finger protein 212B)
- FUBP3 (far upstream element binding protein 3)
- NXPH1 (neurexophilin 1)
- SART3 (spliceosome associated factor 3, U4/U6 recycling protein)
- SAXO6 (stabilizer of axonemal microtubules 6)
- KIAA1614 (KIAA1614)
- CCDC85B (coiled-coil domain containing 85B)
- ERBB2 (erb-b2 receptor tyrosine kinase 2)
- HIVEP3 (HIVEP zinc finger 3)
- PPP1R42 (protein phosphatase 1 regulatory subunit 42)
- SCTR (secretin receptor)
- PARP4 (poly(ADP-ribose) polymerase family member 4)
- PURA (purine rich element binding protein A)
- NUDT15 (nudix hydrolase 15)
- SLC13A3 (solute carrier family 13 member 3)
- PTAFR (platelet activating factor receptor)
- TSGA10 (testis specific 10)
- CCDC50 (coiled-coil domain containing 50)
- CGRRF1 (cell growth regulator with ring finger domain 1)
- BCL9 (BCL9 transcription coactivator)
- YIPF5 (Yip1 domain family member 5)
- ZNF266 (zinc finger protein 266)
- KLHL4 (kelch like family member 4)
- IRF2 (interferon regulatory factor 2)
- IPO7 (importin 7)
- MET (MET proto-oncogene, receptor tyrosine kinase)
- ME3 (malic enzyme 3)
- FOXB1 (forkhead box B1)
- CRB3 (crumbs cell polarity complex component 3)
- KDELR2 (KDEL endoplasmic reticulum protein retention receptor 2)
- RAD51 (RAD51 recombinase)
- C3orf62 (chromosome 3 open reading frame 62)
- HNRNPA3 (heterogeneous nuclear ribonucleoprotein A3)
- DHRS3 (dehydrogenase/reductase 3)
- RIPOR2 (RHO family interacting cell polarization regulator 2)
- PTPRZ1 (protein tyrosine phosphatase receptor type Z1)
- PCSK2 (proprotein convertase subtilisin/kexin type 2)
- BEAN1 (brain expressed associated with NEDD4 1)
- ZBED11 (zinc finger BED-type containing 11)
- BEST2 (bestrophin 2)
- DTNB (dystrobrevin beta)
- ZNF398 (zinc finger protein 398)
- L1TD1 (LINE1 type transposase domain containing 1)
- SSR3 (signal sequence receptor subunit 3)
- PCNX2 (pecanex 2)
- ZBTB7C (zinc finger and BTB domain containing 7C)
- PYGB (glycogen phosphorylase B)
- GJC3 (gap junction protein gamma 3)
- DBNDD1 (dysbindin domain containing 1)
- STT3B (STT3 oligosaccharyltransferase complex catalytic subunit B)
- NAMPT (nicotinamide phosphoribosyltransferase)
- KRI1 (KRI1 homolog)
- APH1B (aph-1B gamma-secretase subunit)
- USP6 (ubiquitin specific peptidase 6)
- ADGRE5 (adhesion G protein-coupled receptor E5)
- ZNF284 (zinc finger protein 284)
- GAB3 (GRB2 associated binding protein 3)
- MAP4K3 (mitogen-activated protein kinase kinase kinase kinase 3)
- MBTPS1 (membrane bound transcription factor peptidase, site 1)
- USP8 (ubiquitin specific peptidase 8)
- MID1 (midline 1)
